Organism: Homo sapiens
Source: Enrichr library L1000 Kinase and GPCR Perturbations
Set type: genes differentially expressed after knockdown, knockout, mutation or overexpression of the named gene
Resource: https://clue.io/

Up-regulated or higher (300):
IFT20, LAPTM4A, REXO4, DMBT1, SLC12A2, LHCGR, TBX2, SDC2, MERTK, VPS50, HLCS, BRAP, MAPK8IP3, RBMXL2, AVEN, STAM2, C8B, SATB2, HRH2, TCF20, CHD4, S1PR4, TAF13, ANKRD36BP2, IQCH,
CDKL2, PPP6R2, MEX3D, OCLM, DYNLT3, SOX30, ZZEF1, DLEC1, CGRRF1, IPO4, CYRIB, MBD2, ZNF701, CPEB3, FGF21, FOXD2, PRDM12, CR1, ZNF358, ADRM1, SHBG, RBM34, ZNF3, ETV3, ZNF771,
DAB1, MGAT5, NPFFR1, HAUS2, RIF1, AMBRA1, SYT12, REG1B, EPB41L5, TAF1C, CACFD1, HARS2, CAB39L, GRIP1, TNP1, SAP30L-AS1, SMIM2, MTDH, NADK, PLOD2, GFER, MAP2, TAF1A, MAT1A, CNNM4,
LTB4R2, MAP2K5, GAPDH, OR2B6, RBM26, USP29, EIF5A, MED27, PRSS12, NHERF2, NUDT11, AGAP2, RRN3, SYK, MPL, DPY19L1P1, PPP4R4, ZNHIT2, MRPL44, C1orf35, FYN, MAST2, TWNK, KLHL11, RPS15,
EVX1, TNKS, IDH3G, SPATA1, ASTE1, FLJ20712, LCOR, ROS1, TAF9, MASP2, TBC1D29P, GMPPA, KIF3A, POLR2J4, ASTN1, AGER, CROCC, RINT1, CAPN6, P3H1, SERPINA4, KRT16, ID2B, KRT31, BET1L,
UBXN6, KCND1, ELK4, CLCNKB, ZNF225, LOC100130741, RGS16, CD300C, BCAM, ZMYM4, BLOC1S1, MYEF2, PKD2L2, HEXA, GNAI3, NALF2, F2RL3, FXR1, EPS8L3, KCNG2, LOC100287483, GRK1, HR44, HSD17B1, NPY2R,
CES1, PRO2012, VPS11, IL5RA, FOXA1, ANKEF1, DDX52, BRD4, ENO1, SIX1, QKI, CPQ, CYLC2, SOX14, SNIP1, SHARPIN, MOB3B, MYO1C, NDUFA7, ZNF460, SLC2A4, SLC35F5, MASP1, ALPG, ETV2,
CUL5, LMF2, CCDC25, RAB2A, PPEF2, USP25, FTSJ1, IFT56, LOC145678, GRK4, MARCHF3, EDA, PPCS, B4GALT7, H2BC14, DKFZP434C153, PHF20, AQR, BIRC2, IL17A, UBQLN4, CA8, THOC6, EPX, PRPF3,
RGS9, TESMIN, RXRG, NGFR, SLC25A1, PCNX2, GLB1L2, GAN, ZNF222, E2F2, MKRN3, EIF3H, RPL10, ZNF391, GNAT3, CHD7, LAMB2, SLC26A4, HK3, SERPIND1, KLRC3, ADAM22, LUZP1, ZNF484, CORIN,
MRPL48, TRMT9B, PDPN, ZNF593, IFNA10, ATG14, MCM3AP-AS1, UBE2W, MOCS1, SLC67A2, C3orf36, ZIC4, SLC6A5, RIOK3, ORM1, XYLB, NACA4P, KDM4B, HBS1L, FAABTP, DEAF1, GPR173, IL19, ZNF287, TEX10,
PHACTR4, ANKRD7, MDM2, ADGRG3, LOC729164, INVS, CRYBB2P1, LINC01587, FAM13C, ATP10B, KLHL35, OPRM1, NEDD4L, WTAP, ZSCAN9, CFP, HEPH, HTR1A, GALR1, TMOD2, GPT, SHH, XKR8, WNT4, SNAPC4,
MAPKAPK5-AS1, HDGFL3, ADAMTS3, PPARA, FAM174B, GYS2, TM2D1, MCOLN3, ABHD18, OSBPL2, CDK10, CSNK1G1, GALT, MAGEB4, MSH3, CHRNE, TMEM50A, AP4E1, LOC647070, SLC7A10, CNPY3, H4C5, LAMA1, RGS3, NR2C1

Down-regulated or lower (300):
CLTA, GSTCD, DERA, C8A, HIPK3, CRCP, CTNNBL1, NCAPD3, SOAT2, TMEM132A, DTL, HARS1, TAFAZZIN, KSR1, LRTM1, PIK3C2B, PEX5, LOC80054, SMYD5, NUP155, MTMR1, SPR, YME1L1, GNAI2, ACAD8,
TRIP13, TRAPPC3, THRA, STRAP, POLB, ZBTB6, CHRNA6, ZKSCAN3, GAST, MAP1S, EPHA5, IFNA17, RNF8, CLCN1, FAM124B, CHTOP, CRYGC, HCFC1, TAS2R16, MEG3, MCM6, CHD9, H2AZ1, CD3G, MRM2,
ATP6V0D1, GFOD3P, MAP3K9, C6orf15, PDGFB, NDUFAF1, FGF7, MTNR1B, B4GALT6, MRE11, RAB32, MFGE8, GRIN2B, CALU, TAPBPL, SIGMAR1, EP400, ZSCAN12, HIVEP3, ZW10, NME6, CD180, RNGTT, GRIN2C, LOC100130331,
SERTAD2, IL36RN, AVIL, JPT2, ADRA1A, MYL12A, USP13, DMXL1, RBL1, SKIC3, BRCA2, CSF2RA, GTSE1, KCTD7, YLPM1, ZKSCAN5, TMEM62, TUBG2, RHBDD3, AVPR1B, TECPR2, DENND4B, LDHA, SLC4A7, CTDP1,
CCDC33, CRHR1, ICAM1, HPGD, DDX1, MAST4, TMEM115, PIN4, OTOR, DNM1L, PCDHGA9, IL15, BUB1, ICMT, HSD17B10, ZNF710, VSTM4, GABRR2, PI4KB, WDCP, MAP3K10, BHLHE41, MCPH1, YWHAQ, BIRC5,
SMYD2, CHRNA9, HS2ST1, ABCB11, H1-10, APBB1, PRKN, ADAMTSL2, UBA2, YY2, PAX1, DCLRE1B, SF3B4, STAT5A, BABAM1, HGH1, MAFK, MTNAP1, GGT5, TM7SF3, MRPS16, PRIM1, ZBTB22, ATP5PF, ZFAND6,
RPS16, ANKRD34C, CENPE, SAMD4B, SFI1, HACL2, IREB2, VPS4B, SNHG20, YARS2, CHRD, VSX1, LIPE, HIVEP2, TAPBP, NUP37, METTL4, SGK2, YES1, LMCD1, MTMR9, AVPR2, DIABLO, CHD3, HAUS7,
TBC1D22B, MYCL, ADCY1, LHFPL6, CSF3, RPS20, EXTL2, RNF185, SGSM3, GNAO1, A1CF, SYN2, HLA-DOB, HTR6, PSG9, SNX3, CCDC134, SLC35B1, TRPV1, HIP1, TEDAR, CYB5R4, COPS7B, RPLP0, PFAS,
CHST10, PRODH2, CDKN2B, ERCC4, CDH6, AHSA1, ACYP1, IGHG1, USP46, PCDHB1, GABPB1-IT1, MED31, TMOD3, MRPS7, TMEM151B, RIPOR1, RUBCN, NEMP1, KIF18A, FBXO28, SLC46A3, TINF2, RPA2, MPRIP, PRSS22,
HOXD9, ATAD5, TTLL12, GOLGA2P5, TBC1D12, CHEK1, KIF2C, POLR2I, TEX2, TLR6, PRCP, PCLO, USP47, NPAS2, EGOT, ALG8, SCAND2P, ANKRD26, GRK3, PART1, NOS2, SYNJ2, KANK1, PBRM1, DDB2,
COPA, DHX58, ICE2, PNLIP, INPP5E, CYP2R1, ETHE1, DVL2, STAU1, CDCA3, APOL3, SREK1IP1, CLEC4M, SLC12A4, TUBGCP4, MPP3, FIRRM, ZCCHC4, VPS8, PARN, PXN, TBC1D10B, PFKL, NUP160, HTRA2,
RRN3P1, HADH, FAM153A, OSGEP, CD209, SPACA1, PPP1R3D, CFAP74, NUDCD3, CSNK2A1, NUDT13, RORA, KIF11, KCNK10, TM9SF4, ERLIN2, ABCB4, SPTBN1, UBE3B, ABHD10, DLK2, PSMB5, KIF15, ABCA7, RBCK1

Gene list: PTGFR knockdown 96h HT29
